Organism: Homo sapiens
Source: Enrichr library LINCS L1000 Chem Pert Consensus Sigs
Set type: genes differentially expressed after treatment with a drug or compound
Resource: https://maayanlab.cloud/sigcom-lincs/#/Download

Up-regulated or higher (248):
PMVK, PLLP, F13A1, ANXA3, RASIP1, DHDDS, SLC5A6, SHROOM2, VSIG4, NRXN1, GPC3, NEFH, FAR2, FAM107A, METRN, CCL18, PFKP, CYP4B1, PLAC8, PLCE1, NEDD9, TST, AIF1, ZNF589, GCA,
GMPR, LIMS1, FBXL12, MYRF, MCM5, TLR7, CALCRL, DNAJC12, JADE3, FADD, PODXL, CLDN5, PAF1, HTRA2, ABCC3, ID1, ABCC4, SLC1A1, GAL, KIFAP3, OXR1, TSC22D1, RMI1, POLA1, ST3GAL5,
TENM1, GPM6B, SOX9, CCT3, EDNRB, APOLD1, R3HCC1, TESC, CHST2, ASMTL, HCCS, BATF3, AXL, CD300A, ACOT9, UCK2, LZTFL1, AGPAT5, GFAP, PUF60, SYT17, NDP, NDUFS2, BMP7, CA8,
SKAP2, GIMAP6, E2F5, MRPS2, CD93, DFFA, CD1A, SORL1, DNMBP, NLGN4X, SPOCK2, SLC26A3, KIF3A, ATOX1, PFAS, CLU, SIRT3, P4HTM, REEP1, TP53, RPS4Y1, SPR, CTSH, NDRG4, CCNB1,
PRR7, PBK, SELL, RPIA, AATF, SFTPA2, HS3ST1, TRAPPC4, PACSIN2, SPRY1, MID1, CD8A, RGS17, SEMA4D, SH3TC1, HSPA1A, CST3, DHRS2, RAMP1, ATP6V1D, TNFSF4, SLC46A3, MRPS16, IL1R1, NUDT4,
PMP2, TRAPPC3, ANOS1, HTATIP2, KDR, UNG, BAALC, ATP8A1, BOP1, BST2, HEY1, MS4A6A, CADM1, PEX6, CD320, SFTPB, MAP4K4, ACAD8, GAP43, INHBB, ACSL5, PAX6, SFTPC, PTGDS, DHFR,
CXCL13, DAPK1, CCDC86, CEBPA, CHL1, CD1B, BEX3, OXTR, ADGRG2, NOTCH1, TUBB4A, PAEP, BTBD3, TMEM97, AQP1, FABP5, FCGBP, RDX, VAMP8, COX15, PVALB, SPARCL1, SPATS2L, MRPS28, EGR2,
PDK3, COL4A2, SORBS3, NDUFA10, EFNB2, TCTA, ANGPT2, TFDP2, NDNF, ABCA3, SLC19A1, OPN3, SRGN, ARL4A, ID3, COASY, SLC11A2, PCDH9, RPA3, SPON1, CNPY3, ME2, STUB1, FERMT1, ITPR1,
MCOLN1, NRCAM, CD200, LY75, AQP4, S100A11, PWP1, PLXND1, SLC26A2, EIF3B, DNAJA3, HILPDA, SUV39H1, PPP2R2A, PIP5K1B, COL18A1, CYTL1, CNOT4, ARG2, INSR, MCUR1, FAM216A, VWF, ETV5, HELLS,
HPGD, ADO, NCALD, TM9SF3, TIPIN, AGR2, GLB1L2, EIF2B2, SMYD2, SMYD3, CST1, CD1E, SLCO2A1, PEBP1, PEA15, SRPX, CLTB, SEZ6L2, ADGRF5, CCT7, PLAAT3, TNFAIP2, CDH17

Down-regulated or lower (248):
ADCY9 ADH1B AKR1B10 ALB ALDH1A1 ALDH1A3 ALDOB AMBP ANKRD11 AOX1 APOA1 APOB AQP3 ARPP19 ASPN ATP5PD AZGP1 AZU1 BBOX1 BHMT2 BIRC3 BNIP2 C1R C1S CA2
CALD1 CASP1 CCL20 CCNL1 CELSR2 CEMIP CEP57 CFB CFD CLC CLCA2 CLEC2B COCH COL16A1 COL1A2 COL6A2 COMP CPS1 CRABP2 CRELD2 CRKL CRP CSTA CTSG CTSK
CXCL1 CXCL12 CXCL8 CYP1B1 DDX21 DEFA4 DEFA5 DEFB1 DES DHRS7 DLD DLK1 DNAJB9 DOK5 DSC3 DSG3 DSP DYNLT1 EHF EIF5A ELANE ENAH ENPEP EPHA3 EPS8L2
EREG EYA1 F3 FABP4 FAP FBLN2 FBN2 FCN1 FGF13 FGFBP1 FKBP11 FN1 FNBP1L FPGS FSTL1 GC GCH1 GDF15 GLRX GOLGA8A GOLT1B GPER1 GPNMB GREM1 GSTA1
GSTM3 GTPBP8 HERPUD1 HIC2 HMGB2 HOXC10 HPX IGFBP5 IL1A IL1RN INHBA IPO13 ISL1 ITGB7 JCHAIN JMJD6 JUP KLF2 KLHL21 KLK10 KLK11 KLRB1 KRT14 KRT15 KRT16
KRT17 KRT6A KRT6B LCN2 LDLR LEFTY1 LEPR LGR5 LOX LSM5 LY6D MAFB MAGEA12 MAGEA3 MAGEA6 MAPK1 MEIS2 MMP3 MOK MPO MT1E MT1G MXRA7 NDN NETO2
NMU NUPR1 OAT OLFM4 ORM1 OSR2 OXA1L P4HB PAX5 PCK1 PDE1A PDGFD PDZK1IP1 PEG10 PEG3 PENK PHLDA1 PLAT PLCB1 PLEKHA1 PLIN2 PLK2 PLOD2 PLPPR3 PLSCR3
PPP1R3C PRAME PRDX2 PRKAR2B PRSS12 PTGIS PXDN RAPGEFL1 RECK REG1A REG1B REG3A RFNG RGS4 RNASE3 RPS27L RYBP S100A14 S100A2 S100A7 S100A8 S100A9 S100P SAA4 SCD
SEC23A SEC61G SERPINA3 SERPINB2 SERPINB3 SERPINB4 SERPINB5 SERPINB7 SERPINE2 SFRP1 SLC17A3 SLC2A3 SNAI2 SOD2 SOX11 SPARC SPON2 SPRR1B SULF1 TAC1 TAGLN TBC1D9B TBX3 TCN1 TFPI2
THBS1 THBS2 THBS4 TIGAR TIMP3 TLR4 TMEM123 TMEM45A TMEM47 TNC TNFAIP3 TNFRSF11B TNNT1 TPBG TRAM1 TRIB2 VEGFA VNN1 VTCN1 WDR45B WTAP ZC3H12A ZMYM2

Set: Fenpiverinium
